Organism: Homo sapiens
Source: Enrichr library LINCS L1000 Chem Pert
Set type: genes differentially expressed after treatment with a drug or compound
Resource: https://clue.io/

Up-regulated or higher (83):
NRN1, AQP3, PLCB4, TGFBR2, TMSB15A, MKRN1, SLC7A11, PRAME, TCF4, PDHX, HSD17B11, IER3, WSB2, DAAM1, CBR3, PFKP, NR4A2, SPRY2, SLC9D1, ANKRD12, ERBB3, RCAN1, TENT5A, CCN2, TFF1,
CLTB, CYP3A5, ABCG1, COCH, PILRB, EGR1, RAB4A, CHPT1, PDLIM5, BRD8, INSM1, TGFBR3, NMU, MAFF, ASAP2, RAB40B, HMG20B, ADO, TM4SF1, ASXL2, ADRB2, TACSTD2, PRSS21, RPL36, LGALS8,
THBS1, CST1, KLF9, HSD17B2, SMAD3, CXCR4, DUSP6, DSP, RB1CC1, OXTR, PTCH1, SCGB2A2, SAV1, CD55, DHPS, FOXD1, EFEMP1, DLC1, GABRP, KLK11, ZMYND8, TBC1D8, MEX3C, LEPR, PHIP,
DKK1, CENPE, DDR1, KIF20A, ITGA6, EDN1, TOX3, CSRP2

Down-regulated or lower (108):
PLAU, CXCL14, PRKCH, KCNJ16, COL1A2, UBE2C, TXNDC9, MYO1B, LUM, DDIT4, STAT1, TOP2A, GINS2, CDK1, MME, UGP2, RFC5, SULF1, ACAT2, IFITM1, PLS3, OLFML2A, RAD51AP1, DTL, CEBPA,
EDNRA, GUCY1B1, TMEM158, SCD, ALDOC, THY1, SHMT1, LRRC17, MB, FRZB, C1S, PCP4, RRM2, UNG, NAT1, HPGD, ASPN, IL1R1, DBI, COL6A2, RAB20, HADH, PRDX4, PPP1R3C, CETN2,
L1CAM, CTSK, MCM2, HMGA2, UCP2, MCM6, CDC6, ROBO1, SUB1, SNRNP25, HGF, UBQLN2, HMOX1, ZWINT, HILPDA, PCLAF, DCN, HSPA2, CRYBG1, CXCL9, TMEM38B, SKP2, HMGCS1, ID1, PDGFRL,
MCAM, COL3A1, COL5A1, COL1A1, GATM, TFPI2, RFC3, MXRA5, CFB, MSMO1, GJA1, CDCA4, JCHAIN, SOD2, SPINK2, P4HA2, IDH2, DHCR7, GALNT6, WFDC2, IDI1, HELLS, HBB, PLN, COL6A3,
IGL, GUCY1A1, SDC1, GINS1, PSPH, PPIF, FEN1, UBR7

Gene set: LJP005 HEPG2 24H-buparlisib-10
